Gene list: Belinostat_Hs 766T
Species: Homo sapiens
Database: Harmonizome dataset Tahoe Therapeutics Tahoe 100M Perturbation Atlas
Description: Belinostat perturbation in Hs 766T cell line (Tahoe Therapeutics)
Set type: drug perturbation
Association: gene-drug perturbation associations by differential expression of gene following drug perturbation
Measurement: gene expression by RNA-seq

Increased expression (100):
FLNB CD55 AHNAK PHLDB2 CANX SULF1 RAI14 DOCK5 HSPA5 ADAMTS16 HERC4 ST3GAL6 NRIP1 PDLIM5 LMO7 PSD3 EMP1 IL1RAPL1 RBM39 PALM2AKAP2 DPYD ANXA2 MECOM ITGA2 TIMP3
ITCH HDLBP PLEC MYH9 FOXO1 BLCAP RASAL2 OSMR AMOTL1 MTSS1 ZEB1 ASAP2 FN1 LAMC2 ANO1 CEMIP EZR DDX60L MCL1 ITSN1 TSC22D1 ANKRD33B RAB22A RABGEF1 GOLGA2
GRB10 FNIP1 MPRIP CAPRIN2 TRIO BMAL2 ETS1 COPA EFHD2 BZW1 SLCO1B3 GOLGB1 MACF1 ESYT2 APP SLC35F3 COPB1 ZC3HAV1 IQGAP1 C4BPB EPB41L1 NAB1 ARFGEF2 TTC3 OGA
KRT6A THSD4 FNDC3B NAV2 EHBP1 ADAMTS6 ZCCHC7 UTRN NCOA3 CTNND1 EXOC4 ITGA6 LUZP1 MYOF EXOC6B RIN2 LAMC1 GFPT1 CDK13 TJP1 MINDY2 KLF7 ANKIB1 DCBLD2 MYO10

Decreased expression (100):
GAPDH, RPS6, MT2A, RPS8, B2M, RPLP2, RPS21, RPLP1, RPS13, HSP90AA1, TPT1, RPS12, IFITM3, RPL11, RPS19, RPL23, RPS3, RPS25, RPL35A, CLU, RPL12, PTMA, YWHAB, TMSB10, S100A10,
MT1X, RPL37, RPS24, RPL34, RPL37A, PPDPF, RPL36, FTH1, RPL35, FTL, RPLP0, TOP2A, RPL8, RPL9, RPL31, DSTN, RPS23, S100A6, RPL32, PSMA7, RPL28, ATP5F1E, RPL26, IFIT2, RPS20,
STC1, RPL17-C18orf32, RPS27, RPS29, ANGPTL4, RPS15, CAV1, RPL19, RACK1, RPL7A, RPS4X, SH3BGRL3, PABPC1, HSPD1, LGR4, RPL5, HSPH1, RPS14, PLAT, SLK, RPS11, S100A11, NDRG1, RPS16, RPS27A,
CYB5R3, TXNIP, PKM, UBE2B, IFI6, HLA-B, RPS17, S100A2, RPS2, PA2G4, CD44, POTEF, RPL7, RPL27A, PFN1, ACTG1, IFITM1, RPL27, ATP1B3, CENPF, RPS5, CNRIP1, RPL36A, EIF5B, PDIA3
